BRD-A58767537_afatinib_BT20_24_h_1.11_um
Homo sapiens, Harmonizome dataset LINCS L1000 CMAP Signatures of Differentially Expressed Genes for Small Molecules

Set type: small molecule perturbation
Association: gene-small molecule associations by differential expression of gene following small molecule perturbation
Measurement: gene expression by L1000 assay

Increased expression (52):
1060P11.3 ACKR3 ACSL5 ADGRG2 ADH1C AGT AKR1B10 ALDH2 BCL6 BTG2 CA2 CFB CLC CLU CX3CR1 CYP4B1 DAPK1 DNAJB2 EFS EPAS1 EPHX1 F13A1 FCER1G GABARAPL1 GLUL
GPATCH8 GPX2 GSTT1 HMOX1 HOXA10 HSPB8 LYN MXRA5 NRBF2 PTN QKI RAB31 RASSF2 RPS4Y1 RUBCNL SEL1L3 SELENOP SEMA5A SULT1A1 SYBU TM4SF1 TMT1A TNFAIP2 TSC22D3 TYMP
VCAN ZBTB20

Decreased expression (37):
AREG, DUSP4, PEG10, IER3, SYT1, DUSP5, FOSL1, TFF1, CDC25A, AMD1, EGR1, ITGB5, CAV2, NR2F2, EIF5A, CSGALNACT1, NME4, SFRP1, EFNB2, CCND1, TUBB6, CTNNAL1, SPRED2, NPM1, SPTBN1,
ITGA6, CAV1, L1CAM, IGF2BP3, GPRC5A, AKR7A2, PHLDA1, SMURF2, MAFF, MAP7, EPCAM, OAT
